PDE6G
Homo sapiens, Harmonizome dataset LINCS L1000 CMAP CRISPR Knockout Consensus Signatures

phosphodiesterase 6G, cGMP-specific, rod, gamma. This gene encodes the gamma subunit of cyclic GMP-phosphodiesterase, which is composed of alpha- and beta- catalytic subunits and two identical, inhibitory gamma subunits. This gene is expressed in rod photoreceptors and functions in the phototransduction signaling cascade. It is also expressed in a variety of other tissues, and has been shown to regulate the c-Src protein kinase and G-protein-coupled receptor kinase 2. Alternative splicing results in multiple transcript variants. [provided by RefSeq, Feb 2009] (NCBI Entrez Gene Database, 5148)

Link: https://ncbi.nlm.nih.gov/gene/5148
Set type: gene perturbation
Association: gene-gene associations by differential expression of gene A following perturbation of gene B
Measurement: gene expression by L1000 assay

Increased expression (250):
ADIRF, IFI27, ABHD4, AKR1C3, RGCC, FABP4, ID1, AQP1, RPS6KA2, MGLL, CPE, GPX3, CLEC3B, SST, AKR1C2, TSPAN13, ZNF589, NPY1R, RB1, NEFH, TGM2, MAF, POLDIP2, ADH1B, SRGN,
ROBO1, AKR1C1, HSPB8, CEACAM6, TIMP3, RNASE1, IFI44L, GNAS, MX1, MYH11, CHRDL1, CDH5, CHGB, VWF, TNS1, IFIT1, PBX1, GRB7, CXCL12, THBD, MATN2, TEK, AOC3, ADGRF5, TSPAN7,
MECOM, BEX4, DAAM2, EPCAM, FHL1, RARRES2, LXN, MIR22HG, CYP1B1, PDE2A, ARID4A, FXYD6, TMEM204, AKR1B10, HTR2B, SPARCL1, AHR, ZNF532, AGR2, SEMA6A, SORBS1, SPINK1, CEP15, G0S2, FBLN5,
TCIM, ACKR1, CREM, EEF1A2, EMCN, LAMA5, MALL, PLIN2, MFAP5, HSPA1A, OAS3, COL15A1, FBLN1, RASIP1, IGF1, GREM1, TP53I3, KCNK3, FRZB, AREG, LHFPL6, PNMA1, STON1, JAM2, PLPP1,
FLT1, IFI6, RAI2, SYNPO, C7, ELOB, DHRS3, LCP1, STK10, PPP1R16B, PCK1, IFI44, PDZD2, S100P, ISG15, LGALS3BP, PLTP, PLVAP, PLSCR1, ADGRL4, COL14A1, CLDN5, PTGDS, SLCO2A1, CD52,
ZBTB16, FAM107A, PFKFB3, HEY1, PDGFC, SCD, TIMP4, IRS2, GJA1, HYAL1, CRABP2, FGFR2, MT1M, REG3A, THBS4, TCF21, MDK, PLPP3, SYT1, HOPX, IGFBP5, MMD, DKK3, SPON1, CLIC5,
LMCD1, SMAD6, DCN, MFAP4, TM4SF1, TIE1, RRAS, PTGIS, DNAJC12, GSTP1, QPCT, PCDH17, RASA4, COX7B, TM4SF4, TGFBI, MAPKAPK5, MSLN, EDNRA, SDC3, INSM1, MPDZ, TBX3, NELL1, NEBL,
MAL, OAS1, PDE8B, PTPRM, CNTN1, AMIGO2, DYRK3, MCAM, ZNF185, NIBAN1, SERPINB6, SPINT2, LPAR6, HERC5, MPPED2, AGTR1, LITAF, IL1R1, AZGP1, MS4A4A, SFRP4, TXNDC9, MGP, PFDN4, PSMA7,
FOXO1, MMRN2, RHOF, ALDOB, CDKN1C, PTK2, MEOX1, MKNK2, STXBP6, TPBG, GAREM1, AVPI1, CEACAM1, ABLIM1, CHGA, GINS4, ITIH5, CD36, RASSF2, HTATIP2, ANOS1, EMP1, UPP1, CRIP2, STOM,
MSMB, SKAP2, MN1, SFRP1, MAGED2, ACAA2, ARG2, PHACTR2, REG1B, HSPG2, IFIT3, RGS5, PPP1R13B, GPM6B, PTGER4, SGCG, AADAC, FGFR1, CIB1, CPB1, CUX1, DYNLL1, ADIPOQ, RGS1, ANPEP

Decreased expression (248):
PRR7, CNPY3, LTF, TLCD3A, CDKN1B, APOBEC3B, MAGEA3, PDP1, FABP7, GLUL, COL1A2, CA12, SCGB2A2, ZBTB18, EREG, CHP1, MEF2C, CX3CR1, PADI2, PAK1, ADORA2B, IKZF1, NFAT5, F12, SCGB1D2,
KRT23, OXA1L, NVL, IL7, CHI3L1, GOLIM4, SIRT3, MAGEA12, SYNE3, SCGB2A1, PAPSS1, PITX3, CD9, RABGAP1L, IPO7, CENPE, FAM3C, LYST, GSAP, NRGN, IMPA2, CCNB1IP1, KRAS, DIRAS3, MYB,
ACTA1, ENC1, PKM, NPRL2, COL5A2, RCN2, POSTN, RETREG1, TIPRL, SPIN1, SATB2, PGGHG, IKBKE, ARHGAP26, COL11A1, MUC5B, NKG7, RPS4Y1, VTCN1, ARL6IP5, YME1L1, CMAHP, WFDC2, RNASE2, ANXA6,
PLPP2, TOR1AIP1, RASGRP1, PIP, AGO3, CD1E, LYPLA1, KCNJ2, PIK3R1, UAP1, SHTN1, CD8A, APMAP, CCL15, MARCKS, CST7, FGL2, CP, ACVR1B, ANKRD10, RAB14, CALML5, CTNNAL1, HCRTR1, NRN1,
MB, PPBP, TLR4, RXRA, LILRA2, YBX3, SRD5A1, CXCL9, PDHX, EN1, DDX11, FBXO28, PTPN2, EIF1AY, FOXC1, ENAH, BBOX1, F2RL1, IFITM2, CIAO3, TNNC2, CYFIP1, ATP6V0E2, C11orf71, GLG1,
HOMER3, TLR2, MDM4, RCAN1, TMEM45A, LRRC17, B4GALT1, TNNI2, CAPN3, KRT1, COL9A2, OXTR, IPCEF1, KRT15, CAPRIN1, ADGRE1, RCHY1, PRF1, LAT2, C1RL, KIF20A, SYNJ2, MYL1, CNTRL, MYBPC2,
LMNB1, TTN, GALNT1, MAGEA4, PTPN3, ZNF638, MAP3K1, GUCY2C, PTK7, EXPH5, NAA15, APOA2, DNAJB14, NUDT3, SLC16A3, TCFL5, CLNS1A, CCT8, STEAP3, CHRNA1, IFITM3, MNDA, TNFSF4, ANK3, LIG4,
RESF1, TIA1, LRRC37A4P, THAP12, MZB1, CD1A, MMP9, CEP350, FNDC3B, DNMBP, YWHAE, HLA-DQB2, CEP55, S100A12, UFL1, FYB1, SVIL, NUP133, LMNB2, CAPN2, FBXW7, SCO2, NOX1, MGAT2, MTCL1,
GZMA, HNRNPL, DNTT, HOXC10, LEF1, ADD3, HIP1, PF4, ARHGAP22, RNF167, IL7R, GASK1B, RPH3A, NDC80, AKAP9, TNFRSF10B, RAD23B, CD3E, PTGFR, APOBEC3A, NPC2, BSG, AVL9, GZMH, EIF3E,
LDAF1, S100A7, CDKN2D, LGALS2, TMPRSS4, SLC26A2, MIS18BP1, SPAG6, SPAG1, TMEM14A, TUBB4B, RGS4, NR1D2, DYRK1A, MARCHF6, FAM216A, PTGDR, DSG1, EGLN1, ZNF124, SLC2A3, DBN1, ANKRD12
